Organism: Homo sapiens
Source: KEA3, L1000FWD kinase drug targets library
Content: genes that change under drugs that target the kinase (L1000)

Genes (422):
CCND1 PEG10 SCD IL6R CDKN1C WASF3 DCTD AREG XYLT1 IGFBP4 GLS JUNB ALDOC TNFSF10 LDB2 PELI1 FHL1 FOXO3 ALCAM MMP10 CYP1A1 WDR47 ID4 ACOT9 HHEX
TSPAN1 ENC1 LARP1 JAG1 HLA-G IGL STAB1 CRISP3 H2AC25 PRL CD36 FABP4 CTTN HTATIP2 MINDY1 STXBP1 IL6 AGR2 CTH ADAM9 BIRC2 CFDP1 INHBA MAFB RNF19B
PIK3C2B YME1L1 IFIT1 ACP3 SLC25A36 CXCL13 CSTA RDH11 DGKZ NPIPA1 KRT17 TFPI2 RHOH PRDM2 H3C10 ECM1 KLRK1 CCNL1 PCP4 SUSD5 SFTPA2 RGS16 MYLIP CD9 GATA2
CBR3 H2AC6 KLK2 TSC22D1 WEE1 ERF POLR2L REEP5 FBLN1 LAPTM4B PSCA ADD3 SPTAN1 TRD MARCKS NEBL MARCHF3 SERPINB9 IFI6 ANK3 TRIM2 THBS4 ZFP36L2 H2AC8 WNT5A
ANXA7 PTHLH BRD4 TXNIP HLA-E DUSP14 HEXIM1 STC2 H2BC4 CD83 IGKV1-5 HNRNPL SPINT1 PRKAR2B CSRNP2 SOX4 FOXO1 MNDA UBN1 C7 TIE1 VAMP8 AVIL KLF4 ACOT7
AKAP8L ZNF654 LIPG STX1A RAP1GAP SYNGR1 SORBS1 PEG3 SMS MAPT A2M RAB25 IFITM1 ITGA6 PTGER2 IGHM ANP32A F8 BEX3 GULP1 NT5E MLPH JUND CAV1 MDFIC
UCP2 PTGIS ZNF281 BASP1 SNX11 DAPK1 AIM2 MYH11 H4C8 PTCH1 TRAC COMP IDI1 HSPA8 DUSP22 JUN H2BC10 TRBC1 H2AC11 SLC16A1 EIF5A PRELID3B KRT23 PLA2G2A SPTBN1
CMAHP NXF1 PAX5 CEACAM6 PIK3R3 PLAGL1 SORD MMD NFKBIA THBD CEBPA ALDH1A3 FAM114A1 TNFAIP3 COCH PRRX1 SORL1 ADGRG6 CRNN ADRA2A RGS13 KRT13 CLU SELENOP BTG1
TPD52L1 SERPINB6 MAN1C1 WT1 USP11 H2BC12 FADS3 RGS2 SRSF7 CEMIP2 TRIB2 SRRM2 CD38 RRAD CD14 CRYBG1 FAM30A MRPL3 ITM2A KLK3 CHI3L1 CHIC2 FABP5 NNAT CASP3
HEY1 H2BC5 CCDC85B GALNT7 GATA3 CCDC92 CHL1 SLC39A6 RBP1 G3BP1 SULT1A1 DKK3 EIF4E2 NRGN TRIP13 CDKN1A ENPP2 HLA-DQA1 TOB2 RAMP3 DNAJB1 CST3 RAB11A DNM3 JAK1
H2BC21 SFTPB FGL2 CA12 KLHL21 SERPINA1 CD3D EPN2 IFI27 H1-2 KLF10 LMNA PTGER4 GEM OLFM4 TFF1 PLN GTF2B MUC4 RELB ITM2B NEU1 LBH COL15A1 PKD1P1
HPGD BAG2 HLA-F ADM PLIN2 PERP FERMT2 EDN3 P2RY13 CD24 CD93 NOSIP RPL31 MKNK2 JARID2 IER2 BRD2 SQSTM1 DNAJC12 SCGB2A2 H2BC6 SLC2A10 IFRD2 SLC7A11 NR4A3
PPP1R15A CHGB ISG15 FOXN3 NFIL3 CXCL10 SCNN1A CADM1 DCN H2BC8 CXCL1 NLRP2 COMT CA2 HNRNPA3 TGFB1 PDPK1 IL32 ALDH1A2 DLK1 RPL37A FAM53C EZH2 IRF1 EIF5
LYN ENPP1 CTSZ TUBB2A CITED2 PURA H2AX PTGDS CCL19 ADH5 TUFT1 DUOX2 RYBP TNFAIP2 BANK1 CSGALNACT1 TLE1 STK17A SLC9A1 EID1 SEMA5A GNAI2 NAV3 H2BC12L CALM1
CHMP1B ELF1 SPEN CD72 TSPAN7 SPINK5 TSPAN8 DNASE1L3 SPDEF ABCC4 ERBB2 PNP CXCL9 LSR C3 SLC1A1 PLD3 SESN1 PLVAP CTSL MT1M GCH1 DDX17 TPM1 HNMT
RHOB ZNF195 EFNB2 MBOAT7 H2BC9 RUNX3 RRAS2 BCL3 LPIN1 VSNL1 DUSP10 IFRD1 NRN1 CHI3L2 DES POU2AF1 PENK LYZ PDGFA H2BC7 CLEC11A BIRC3 CTR9 KRT14 SLC2A3
HOPX MEG3 SLC11A2 FXYD6 CLCA4 SORBS3 BNIP3L ACTB CEACAM7 LMO4 CCL5 EYA2 IRF7 ATP1B1 ARHGAP25 PLK2 INSIG1 HLA-B MGLL LPAR1 MS4A1 ANXA11

Set: MTOR CPC014 VCAP 6H:BRD-K13514097-001-01-2:10
